Set: ticarcillin-7185
Species: Homo sapiens
Database: Harmonizome dataset CMAP Signatures of Differentially Expressed Genes for Small Molecules
Set type: small molecule perturbation
Association: gene-small molecule associations by differential expression of gene following small molecule perturbation
Measurement: gene expression by microarray

Increased expression (98):
ADAM10, ALDH3B1, AP1S1, APOM, ATXN7L1, B9D1, BAX, BHLHE40, BLVRA, BORCS6, BRF2, CABYR, CASP8, CCNE2, CD302, CD44, CRKL, CTNND2, CUL4B, CYP2R1, CYTH1, DBN1, ENPEP, EVA1B, FAM131A,
FAM50B, FBXO22, FCGR2C, FILIP1L, FLT4, FZR1, GABPA, GBP2, GOSR2, GRB10, H2BC4, HDGFL3, HDLBP, HHEX, HLA-G, HMGCS1, HMGXB3, HS3ST1, IFIT5, IKZF5, IL6ST, ITPKB, KITLG, LYPD1, MAN1A1,
MED18, MICAL1, MID2, MPPE1, MTHFSD, MTUS1, MVK, MVP, NBR1, NFX1, NNT, NUDCD3, OR7E156P, PDE4A, PDGFA, PEX11A, PICALM, PIN4, PLXND1, PRSS16, PTBP3, RABEP2, RAPGEF2, RBBP9, RBL1,
REEP1, RHOQ, RIGI, RNF122, RNF6, SCAND2P, SCARB2, SLC16A10, SLC39A9, SOD2, SOX9, SP1, SRPRA, SRRT, TGFB1I1, THBD, TMC7, TMPRSS2, TTLL5, UAP1L1, VARS1, WDR25, ZNF37BP

Decreased expression (100):
ADRA2C, ALG12, AMPD2, ANKRD36, ARL15, AZI2, B4GALT2, BTBD2, CAPN15, CENPE, CNGB3, CNKSR1, COX16, DAPP1, DDX43, DEAF1, DGCR11, DKFZP586I1420, DNMBP, DSPP, ENTPD5, EYA2, FAAP24, FBXL6, GAA,
GPRASP3, GTPBP2, GUCY1B2, GUSBP3, H2AC13, H2AC14, IMPACT, IRF2BP1, ITPRID2, JADE1, KAT2A, KCNF1, KCNK15, KIF14, KIF20B, KLHL12, KREMEN2, L2HGDH, MAFB, MCMBP, MECR, METTL25B, MINDY3, MMP9, NCAPH,
NUP62CL, PC, PIP5K1C, PISD, PNPLA6, PPP6R1, PRKRIP1, PSME3IP1, PSRC1, PTBP2, PYGB, RAB3IL1, RFNG, RHPN1-AS1, RPL13P5, RPRM, SCMH1, SERPINA3, SH2D4A, SLC25A23, SLC46A3, SMA4, SOX12, SOX3, SPSB1,
STEEP1, STK25, SUZ12P1, TBX19, THBS3, TLR5, TMC5, TNS2, TRAPPC2, TROAP, TRPV1, TUBA3C, UBE2O, USP5, VAV1, VGF, WASF2, WDR19, XRCC3, ZBTB48, ZMYM1, ZNF165, ZNF35, ZNF574, ZSCAN5A
